RARA ACTIVATION HUMAN GSE5679 CREEDSID GENE 2385 UP
Homo sapiens, ChEA3 benchmark signatures

Content: genes that go up after a single transcription factor is knocked out, knocked down or overexpressed (GEO study)

Genes (300):
ABHD2, ACADM, ACP5, ACSL1, ADA2, AHCY, AIF1, ALAS1, ALDH1A2, ALOX15, ALOX5AP, ANXA4, APLP2, APOC1, AQP9, ASAH1, ATF4, ATP1A1, ATP6V0B, ATP6V0C, ATP6V1G1, BCL2A1, BIRC3, BTBD1, BTG1,
BZW1, CA2, CAPG, CASP7, CCL17, CCL2, CCL24, CCL26, CCL3, CCL4, CCL5, CCR7, CD14, CD164, CD1D, CD209, CD274, CD300A, CD300LB, CD300LF, CD48, CD53, CD63, CD83, CD84,
CEBPB, CHCHD2, CHI3L1, CHMP5, CHST15, CIB1, CKB, CNIH1, COX7A2, CRABP2, CREG1, CTSA, CTSB, CTSD, CTSH, CTSL, CTSS, CTSZ, CXCL16, CYB561A3, CYBB, CYFIP1, CYP26A1, CYP27A1, CYP27B1,
DBI, DCSTAMP, DHRS3, DNAJB11, DVL3, DYNLT1, EEF1B2, EIF1B, EIF4A1, EIF5, ELOC, ELOVL5, ENPP2, F3, FABP5, FAM117A, FAM20C, FAR2, FBP1, FCER1G, FCER2, FCGR2B, FCRLB, FGR, FN1,
G0S2, GADD45A, GALM, GALNT12, GLA, GLUL, GNS, GPNMB, GPX1, GPX4, GRB2, GSAP, GSDME, GSTO1, GTF2E2, GUSB, HAMP, HERPUD1, HEXB, HIPK2, HLA-DMB, HMGN2, HSD11B1, HSP90B1, HSPA5,
IARS1, IDH1, IDO1, IER5, IFI30, IFNGR1, IGSF6, IL17RB, IL1B, IL22RA2, ITGAE, ITM2B, KCTD12, LAIR1, LAMP1, LAMP3, LAP3, LAPTM5, LBR, LDHB, LGALS9, LILRA3, LILRA6, LILRB1, LILRB2,
LILRB3, LONP1, LPL, LPXN, LRRC32, LTA4H, LY75, LYZ, M6PR, MAFB, MAN1A1, MARCKSL1, MCEMP1, MFSD1, MFSD12, MGAT1, MGLL, MID1IP1, MIR1244-3, MLKL, MMD, MMP7, MMP9, MRPS6, MS4A4A,
MSN, MYADM, MYO1F, NAGK, NARS1, NCEH1, NDUFB9, NFIL3, NOP10, NPC1, NPC2, NPTN, NR1H3, NRIP1, NRIP3, OAZ1, OGFRL1, OLR1, PALLD, PAPSS2, PARK7, PCK2, PHB2, PIK3CG, PLA2G5,
PLA2G7, PLAUR, PLBD1, PLPP3, PLTP, PNRC1, PPP1R15B, PRAM1, PRDX6, PRXL2B, PSAP, PSMA4, PSME2, PTGS1, PTMA, PTMAP5, PTP4A2, RAB20, RDH11, RFLNB, RGCC, RHBDD2, RHOQ, RNASEK, RPL12,
RPL18AP3, RPL19, RPL3, RPL35, RPL39, RPL41, RPL9, RPLP0, RPLP0P6, RPS12, RPS14P3, RPS17, RPS18, RPS19, RPS3A, RPS4Y1, RPS5, RPS6, RPS7, RPS9, RPSA, SAMSN1, SAT1, SCPEP1, SDCBP,
SEC61B, SEPHS2, SERINC5, SIGLEC10, SLA, SLAMF7, SLC16A3, SLC20A1, SLC26A11, SLC5A3, SLC7A5, SLC7A7, SNAI3, SNHG6, SNN, SNX18, SORL1, SRGN, SSR2, SSR4, ST3GAL5, STARD4, TAGLN2, TBC1D2, TBL2,
TBXAS1, TFRC, TGFA, TGM2, THBS3, THEMIS2, TIMP1, TM6SF1, TMA7, TMEM138, TMEM230, TNFAIP2, TNFRSF1B, TWF2, TXN, TYROBP, UBD, UGCG, UPP1, VAMP8, VSIG4, WARS1, WNT5A, YWHAQ, ZFAS1
